FAM76B
Homo sapiens, Harmonizome dataset CM4AI KOLF21J CRISPRi Gene Perturbation Atlas

family with sequence similarity 76, member B.  (NCBI Entrez Gene Database, 143684)

Set type: gene perturbation
Association: gene-gene perturbation associations by differential expression of gene A following perturbation of gene B
Measurement: gene expression by RNA-seq

Increased expression (219):
TEX101, TMEM151A, LRRC56, KCNJ8, FNDC7, GABRA6, TNFSF10, PECAM1, TRPV5, OR1L6, PCDHB9, OR2A42, BTC, TUBA3E, PVRIG, PDILT, XPNPEP2, RHOXF2B, UCN, TRH, TMEM176A, CAMP, TNS4, KCNE4, DPPA3,
EMCN, PANO1, PCDHGA12, DSPP, FCGR3A, GHRH, C5orf46, NLRP11, ASCL5, GPAT2, SERTM1, LVRN, MAGED4, MUC20, IL2RB, ACOT12, PRDM13, LGALS2, TMC6, CSNK2A3, ITIH6, RAB7B, NXPE4, DNAAF19, GIPC3,
AMY1A, KRT86, FMO1, MLN, PDC, CSGALNACT1, TMPRSS7, TMPRSS6, ERVW-1, ATP5MF, PCARE, THSD8, TBC1D3I, FAM240C, NOTCH2NLB, CIMAP1D, LOC124902436, ZNF593OS, MEIOSIN, INSYN2B, PROZ, MYEOV, DRC11L, CDKN2C, PIWIL3,
C1QL2, ARHGEF33, PGC, ZNF575, SCRT1, OR2AT4, LDHAL6B, MPPED1, STARD6, PLEK2, RAB36, XKR3, TSPAN8, NGEF, ZNF705A, HTR3E, MLANA, ASIC1, LGSN, ANXA10, PTPN22, KCNF1, HAVCR1, CTSS, DAW1,
GOLGA6B, LCN8, EFCAB12, CYP2A6, CLRN1, KCNS1, RNASE11, SERPINB8, DQX1, KCNA1, MEIS1, ETV3L, CYP4F22, HKDC1, UTS2R, EGR4, NT5DC4, P2RX1, TIPE2, LOC102723971, MS4A7, YWHAG, LYL1, TMEM139, IP6K3,
RSPH10B, IRGM, MAB21L1, PNLIP, SH2D4B, DUSP26, ART1, LRRC38, CLEC18A, GLT6D1, OR56B4, TRPM2, RTN4RL1, LY6G5C, RIIAD1, SLC17A1, BPIFC, SOX30, DMRTB1, TGM3, SLX1A, SDSL, SIDT1, GUCA2A, LPAR5,
ZMYND15, TBPL2, RORC, FBXO39, CABP5, LMX1B, WNT2, CALML5, PLA2G4D, IL20RB, RHOT2, PDZD7, RAD50, ANGPTL7, ADCY9, ARHGEF38, SLC12A5, ASPG, GAGE10, C5orf47, PSMD10, KLHDC10, PTK6, FTL, NUP210,
ZNF625, STMN1, MRFAP1L1, ZFP92, PRR35, PSMB7, ZKSCAN3, APTX, ZNF425, SMARCC2, NEDD1, TOMM7, NSF, COL23A1, TUBE1, DGKD, ZMAT4, PLXNA1, SALL3, CSF1, CTDSP1, NUAK2, CHD6, BCAP31, KIAA2012,
SLC25A12, ATG13, MIOS, DGCR8, PSPH, SLC29A1, TRAPPC2B, COL18A1, GLUL, SNCG, DKK3, ABCG2, PFKFB4, CACNG5, SAMD13, RGS19, ESRRA, EMB, NFU1

Decreased expression (112):
- TMC3 (transmembrane channel like 3)
- HOGA1 (4-hydroxy-2-oxoglutarate aldolase 1)
- CRTAC1 (cartilage acidic protein 1)
- STON1 (stonin 1)
- SYN1 (synapsin I)
- FAM8A1 (family with sequence similarity 8 member A1)
- PPM1L (protein phosphatase, Mg2+/Mn2+ dependent 1L)
- ZNF25 (zinc finger protein 25)
- LTC4S (leukotriene C4 synthase)
- ELF4 (E74 like ETS transcription factor 4)
- PTMA (prothymosin alpha)
- CEP57 (centrosomal protein 57)
- FAM24B (family with sequence similarity 24 member B)
- PNMA3 (PNMA family member 3)
- GSTM2 (glutathione S-transferase mu 2)
- NFKBIL1 (NFKB inhibitor like 1)
- NALCN (sodium leak channel, non-selective)
- TEN1 (TEN1 subunit of CST complex)
- IQUB (IQ motif and ubiquitin domain containing)
- ZNF547 (zinc finger protein 547)
- ATOSA (atos homolog A)
- ALOX12B (arachidonate 12-lipoxygenase, 12R type)
- ZNF333 (zinc finger protein 333)
- LRRC17 (leucine rich repeat containing 17)
- PCNX1 (pecanex 1)
- DBR1 (debranching RNA lariats 1)
- INCA1 (inhibitor of CDK, cyclin A1 interacting protein 1)
- HEYL (hes related family bHLH transcription factor with YRPW motif like)
- LRRC20 (leucine rich repeat containing 20)
- LRRC51 (leucine rich repeat containing 51)
- CDCA5 (cell division cycle associated 5)
- SLC60A1 (solute carrier family 60 member 1)
- PLPP3 (phospholipid phosphatase 3)
- SSRP1 (structure specific recognition protein 1)
- ZBTB35 (zinc finger and BTB domain containing 35)
- PLA2G15 (phospholipase A2 group XV)
- ZNF362 (zinc finger protein 362)
- CPAP (centrosome assembly and centriole elongation protein)
- MMP21 (matrix metallopeptidase 21)
- S100A2 (S100 calcium binding protein A2)
- CPLANE2 (ciliogenesis and planar polarity effector complex subunit 2)
- ARSJ (arylsulfatase family member J)
- IL6ST-DT (IL6ST divergent transcript)
- TAF9B (TATA-box binding protein associated factor 9b)
- PDE6A (phosphodiesterase 6A)
- FOXN4 (forkhead box N4)
- RASD1 (ras related dexamethasone induced 1)
- TBX10 (T-box transcription factor 10)
- TEDC1 (tubulin epsilon and delta complex 1)
- GLIPR1L2 (GLIPR1 like 2)
- TNFRSF18 (TNF receptor superfamily member 18)
- GDA (guanine deaminase)
- NTRK1 (neurotrophic receptor tyrosine kinase 1)
- PIGZ (phosphatidylinositol glycan anchor biosynthesis class Z (Gwada blood group))
- SPOCK2 (SPARC (osteonectin), cwcv and kazal like domains proteoglycan 2)
- ATOH7 (atonal bHLH transcription factor 7)
- CLCN1 (chloride voltage-gated channel 1)
- ACKR3 (atypical chemokine receptor 3)
- CYP2J2 (cytochrome P450 family 2 subfamily J member 2)
- C17orf78 (chromosome 17 open reading frame 78)
- GOLGA6A (golgin A6 family member A)
- GABRR2 (gamma-aminobutyric acid type A receptor subunit rho2)
- P2RX3 (purinergic receptor P2X 3)
- GTF2A1L (general transcription factor IIA subunit 1 like)
- GFI1B (growth factor independent 1B transcriptional repressor)
- DAGLA (diacylglycerol lipase alpha)
- GAD1 (glutamate decarboxylase 1)
- LDLRAD2 (low density lipoprotein receptor class A domain containing 2)
- CD22 (CD22 molecule)
- SMPD3 (sphingomyelin phosphodiesterase 3)
- RAF1 (Raf-1 proto-oncogene, serine/threonine kinase)
- CBLC (Cbl proto-oncogene C)
- TM9SF4 (transmembrane 9 superfamily member 4)
- SELENBP1 (selenium binding protein 1)
- LAP3 (leucine aminopeptidase 3)
- CASC3 (CASC3 exon junction complex subunit)
- TRPM6 (transient receptor potential cation channel subfamily M member 6)
- RFX7 (regulatory factor X7)
- UBAP1L (ubiquitin associated protein 1 like)
- HBQ1 (hemoglobin subunit theta 1)
- SLC5A12 (solute carrier family 5 member 12)
- AP1G1 (adaptor related protein complex 1 subunit gamma 1)
- SLC25A24 (solute carrier family 25 member 24)
- PLSCR1 (phospholipid scramblase 1)
- SEMA3C (semaphorin 3C)
- NODAL (nodal growth differentiation factor)
- ATXN10 (ataxin 10)
- ARHGAP21 (Rho GTPase activating protein 21)
- DELE1 (DAP3 binding cell death enhancer 1)
- SLC25A29 (solute carrier family 25 member 29)
- NCR1 (natural cytotoxicity triggering receptor 1)
- PPFIA2 (PPFI scaffold protein A2)
- CHCT1 (CHD1 helical C-terminal domain containing 1)
- DHX29 (DExH-box helicase 29)
- PF4 (platelet factor 4)
- STARD8 (StAR related lipid transfer domain containing 8)
- CDH6 (cadherin 6)
- BATF3 (basic leucine zipper ATF-like transcription factor 3)
- NIBAN3 (niban apoptosis regulator 3)
- ZFAND2A (zinc finger AN1-type containing 2A)
- CD37 (CD37 molecule)
- PRSS23 (serine protease 23)
- ZSWIM6 (zinc finger SWIM-type containing 6)
- RNF44 (ring finger protein 44)
- BRMS1L (BRMS1 like transcriptional repressor)
- CCDC51 (coiled-coil domain containing 51)
- TSPAN10 (tetraspanin 10)
- NEB (nebulin)
- CCT8 (chaperonin containing TCP1 subunit 8)
- OAZ1 (ornithine decarboxylase antizyme 1)
- CDS2 (CDP-diacylglycerol synthase 2)
- SNAPC1 (small nuclear RNA activating complex polypeptide 1)
